Set: AD-07-YF79_1uM
Species: Homo sapiens
Database: Harmonizome dataset NIBR DRUG-seq U2OS MoA Box Gene Expression Profiles
Description: Dose=1uM, N-(4-fluoro-2-methylphenyl)-3-methyl-N-[(2-methyl-1H-indol-4-yl)methyl]pyridine-4-carboxamide, GPBAR1 agonist;TGR5 agonist targeting GPBAR1 (Novartis, 60166172)
Link: https://pubchem.ncbi.nlm.nih.gov/compound/60166172
Set type: drug perturbation
Association: gene-drug perturbation associations by differential expression of gene following drug perturbation
Measurement: gene expression by RNA-seq

Decreased expression (1):
- HIP1R (huntingtin interacting protein 1 related)
